Gene list: Plasmodium falciparum_human_placenta, uninflamed, acute malaria, no prior infection control_GSE7586_microbe:342
Species: Homo sapiens
Database: Enrichr library Microbe Perturbations from GEO
Study: GSE7586
Set type: genes differentially expressed after infection
Resource: http://www.ncbi.nlm.nih.gov/geo/

Up-regulated or higher (326):
ABI3BP, ACP2, ACTR3C, AIFM2, ALPP, AMIGO1, ANK3, ANO1, ANO5, AOX1, AP3S1, AREG, ARHGAP45, ASB2, B3GNT3, BABAM2-AS1, BAGE4, BBOX1, BCAR3, BCL6, BEX2, BEX4, BHLHE40, BIN2, BIRC6,
BORCS5, C10orf88, C12orf75, C2CD2, CA10, CAPG, CBLB, CCL18, CCL3, CCL4, CCL5, CCN2, CCNE2, CCR7, CCSAP, CD2, CD200, CD274, CDA, CDH3, CEMIP, CEP85, CETP, CFAP263, CFHR1,
CGB5, CH25H, CHMP4C, CHRDL1, CLC, CLCN3, CMKLR2-AS, COL17A1, COXFA4L3, CPS1, CSAG3, CST6, CTSH, CXCL1, CXCL10, CXCL13, CXCL9, CYAT1, DDX17, DHRS13, DHRS2, DKK1, DLX5, DLX6-AS1, DOCK7,
DONSON, DSCR4, EEIG2, ELOVL7, ENDOU, ENG, ENTPD1, EPHA2, EPYC, FABP4, FAM107B, FAM47E, FCGBP, FHL1, FLJ90680, FOS, FSTL3, FUT8-AS1, FZD7, GBP1, GBP2, GBP3, GCH1, GDPD1, GH2,
GKN1, GLCE, GPIHBP1, GPR160, GREM2, GSAP, GSTT2, GTSF1, GZMA, GZMB, H2AC8, H2BC8, HCAR3, HEG1, HLA-DQA1, HLA-DRA, HMGN3-AS1, HPGD, HTRA4, IER3, IFI44L, IGDCC4, IGFBP1, IGFL2, IGHG2,
IGK, IGKV4-1, IL13RA2, IL1R2, IL22RA2, ILDR2, IMPA2, INHA, INHBA, INSIG1, INSL4, ISG20, ITPRID2, JCHAIN, KATNBL1, KIT, KLHL8, KMO, KYNU, LAIR2, LAMP3, LBH, LEP, LGSN, LHB,
LIMS3, LINC00174, LINC00474, LINC00656, LINC00939, LINC01003, LOC100131262, LOC100288618, LOC100288781, LOC100288810, LOC100288939, LOC100506591, LOC153577, LOC158402, LOC643072, LOC652493, LPL, LRP11, LRP8, LRRC8E, LTBP1, LTF, LY6K, LYPD3, LYPD5,
MACIR, MAGEA11, MAGEA12, MAGEA2B, MAGEA3, MAGEA6, MAL, MAN1C1, MAOB, MAP3K9, MAPK13, MARCHF4, METTL21C, MGAT1, MGST1, MICU3, MIGA1, MINDY2, MIR100HG, MMP1, MMRN1, MOB3B, MOCOS, MROCKI, MTMR4,
MXRA5, NARS2, NAT2, NCEH1, NECTIN4, NEK11, NFXL1, NKG7, NOS3, NPFFR2, NR3C2, NUAK2, OAS1, ODAPH, OLAH, OMA1, OSMR, OSR2, OTUD6B, PAK6, PAK6-AS1, PAPPA2, PCAT6, PCP4L1, PDGFD,
PHLDB2, PIK3AP1, PIK3CB, PIP, PLAT, PLAU, PLEKHA6, PLEKHG1, PLEKHH1, PLPPR4, PM20D2, PP12613, PPIL3, PPL, PPP1R15B, PRG2, PRL, PRMT3, PROCR, PRRG1, PTGFRN, RAB3B, RANBP2, RARRES1, RASGEF1A,
RASSF5, RGPD1, RGPD5, RIPK2, RNASE11, RNF139-DT, RNF39, RYBP, SCHIP1, SEPTIN3, SERINC5, SERPINA3, SERPINI1, SERTAD4, SGMS1, SGMS2, SH2B2, SIGLEC6, SLC24A3, SLC27A6, SLC35A3, SLC35F2, SLC41A2, SLC7A2, SLC7A4,
SLC7A5P2, SLCO2A1, SMIM5, SMPD2, SOCS6, SPDYE1, SRSF6, STS, SYDE1, SYNC, SYNPO2L, TAF4B, TARP, TBC1D3H, TCAF2, TCL6, TGFBR1, THBD, THOP1, TIGAR, TIPE1, TLR3, TMCO1, TMED7-TICAM2, TMEM185B,
TMEM54, TMSB15B, TNFAIP2, TPBG, TPD52L1, TPPP3, TREM1, TREML2, TRGC2, TRIM58, TWSG1, UCA1, UPK1B, USP6NL, VIT, VSIG10L, WDR86-AS1, XDH, XIST, XKRX, ZBTB2, ZBTB41, ZCCHC2, ZFP62, ZNF117,
ZNF595

Down-regulated or lower (274):
KLHL15, CLEC3B, GUCY1A1, PNMA1, LOC100510692, ALDH4A1, NEXN, PLA2G2A, TAGLN, CCND1, SNHG6, IGFBP2, ECHDC3, FSCN1, ZNF717, KANK3, MAGEH1, MAGED1, F13A1, HOXA13, ZBTB16, SLC16A10, PRSS23, COL18A1, PTGES,
INHBB, CROT, NRN1, HIGD1B, NAA11, IGF2, ABCB4, LAMB1, NUSAP1, GNPDA1, TMEM150C, ACVRL1, SPARCL1, VTN, SCN1B, LOC283861, TSPAN8, PLTP, ADGRD1, GIMAP4, SPP1, FCGR3A, CRISPLD1, PTGDS, LURAP1L,
ALKBH3, PCSK5, NBAT1, AGTR1, EOGT, KL, TNS2, LIPG, MIF-AS1, KANK4, RILPL2, NNMT, ANKRD33, CTSG, ARTN, ZCCHC24, VANGL2, NUDT19, ARMCX1, RBMY1J, KCNK17, C17orf58, NDC80, DHRS3, WDR11,
FKBP5, TIMP1, TCFL5, MATN2, TP53TG1, NR2F1, EPHX2, BPHL, LRRC37A, STARD5, COL4A2, OLFML3, CCDC102B, SCN7A, CLEC14A, PARP6, RAMP2, CYTL1, CCK, DHRS4, LOXL1, EGFLAM, FMOD, P2RY11, OPRK1,
PROK1, LOC285812, RAI2, PLCB1, AICDA, SPESP1, LOC100507039, POGLUT3, SPON2, JAG1, TACC3, RCSD1, SACK1D, TSPO, COL6A3, GHR, MAP1LC3C, HAPLN1, FNIP2, COLEC11, MEG3, FCER1A, CDC42EP5, FCN3, LAMB3,
ZNF667-AS1, SNAI2, INMT, FCGR1BP, NGFR, COL6A2, ZSWIM7, LOC100289026, MYL9, F3, PLA2G4A, PLD5, AQP11, TIMP4, VSIG4, ITGB3BP, MEG8, ZWINT, SPX, GIMAP6, BST2, ARMCX5, PAPSS2, LY6E, IGF1,
GASK1B, RFLNB, AOC3, IGFBP5, ELN, PROS1, ZNF562, DEMA1, KCNK3, CNN1, POF1B, NR1D2, HGF, PMAIP1, PTGS2, RGN, NCF2, FAM107A, HDHD5, SPATA20, CLEC2L, LOC100506851, APCDD1, LVRN, WLS,
SMIM3, LOC100233156, THY1, DUSP23, CD99P1, ZNF667, FAM224B, CSF3R, IL18R1, COX4I2, CD34, RNASE6, KIF20A, LOC645166, DISP1, NXN, MNDA, GOLIM4, PRXL2B, ITM2A, FST, TMX4, ABCB1, P2RY1, CLMP,
ELMO3, EIF5A, ARGLU1-DT, FCGR2B, C7, MYH6, ID1, GABRE, TXNIP, SPARC, BEX1, DBNDD2, KDM5D, FAM171A1, FOXD1, CHURC1, ADCY4, TM4SF1, EGFL6, DLGAP5, PCDHGA3, GSTA4, GPR34, SLC1A1, FRMD3,
ADGRA2, GABRA4, BLOC1S5, C3orf70, IL33R, RPS4Y1, SCUBE2, CHPT1, COXFA4L2, PTX3, LMO2, MAP1B, DPT, HEYL, CDH13, COL9A3, GLDC, WNT5A, SPIN2B, SMKR1, DUBR, LOC653513, TMEM100, CFI, NDN,
PON2, DLK1, TOX2, DNAJA4, ADAMTS15, EGFL7, HSPA6, HORMAD1, PYGL, ITIH5, CRHBP, FADS3, SNHG32, TGFBI, GUCY1B1, TEKT4P2, HOXA11, GJA4, KIAA0040, TCEAL3, WFDC1, PLA2G5, EFNB2, WARS1
